Gene set: CPC008 VCAP 24H-vu0365117-1-10.0
Species: Homo sapiens
Database: Enrichr library LINCS L1000 Chem Pert
Set type: genes differentially expressed after treatment with a drug or compound
Resource: https://clue.io/

Up-regulated or higher (39):
- ADAM22 (ADAM metallopeptidase domain 22)
- ANKRD27 (ankyrin repeat domain 27)
- APAF1 (apoptotic peptidase activating factor 1)
- ARHGDIB (Rho GDP dissociation inhibitor beta)
- ASB1 (ankyrin repeat and SOCS box containing 1)
- ATP5MJ (ATP synthase membrane subunit j)
- BTN3A1 (butyrophilin subfamily 3 member A1)
- BUB1 (BUB1 mitotic checkpoint serine/threonine kinase)
- CD47 (CD47 molecule)
- CD84 (CD84 molecule)
- CD86 (CD86 molecule)
- CDH18 (cadherin 18)
- CENPA (centromere protein A)
- CHIC2 (cysteine rich hydrophobic domain 2)
- CIC (capicua transcriptional repressor)
- CLDN9 (claudin 9)
- CNIH1 (cornichon family member 1)
- COL5A1 (collagen type V alpha 1 chain)
- CRYGA (crystallin gamma A)
- CRYGC (crystallin gamma C)
- DEGS1 (delta 4-desaturase, sphingolipid 1)
- EGFR (epidermal growth factor receptor)
- ELMO1 (engulfment and cell motility 1)
- FRAT1 (FRAT regulator of Wnt signaling pathway 1)
- FRAT2 (FRAT regulator of Wnt signaling pathway 2)
- GFI1B (growth factor independent 1B transcriptional repressor)
- GPATCH3 (G-patch domain containing 3)
- GPR25 (G protein-coupled receptor 25)
- HROB (homologous recombination factor with OB-fold)
- ITGB5 (integrin subunit beta 5)
- KIFBP (kinesin family binding protein)
- LYRM1 (LYR motif containing 1)
- NPRL3 (NPR3 like, GATOR1 complex subunit)
- OXCT1 (3-oxoacid CoA-transferase 1)
- PRUNE1 (prune exopolyphosphatase 1)
- PSME2 (proteasome activator subunit 2)
- RPN1 (ribophorin I)
- STAT5B (signal transducer and activator of transcription 5B)
- TIMM17B (translocase of inner mitochondrial membrane 17B)

Down-regulated or lower (21):
CAPN10, ACTL7A, ATP5F1D, B3GALT1, ALDH3B1, IFNA2, BNC2, NFIB, TMCC1, GGA2, ATP13A3, SMNDC1, KIF22, AMZ2, AGER, PTPRC, BMAL1, ALDH6A1, HAUS7, GUF1, WASHC3
